BRD-A67799922_-666_A375_6.0_h_10.0_um
Homo sapiens, Harmonizome dataset LINCS L1000 CMAP Signatures of Differentially Expressed Genes for Small Molecules

Set type: small molecule perturbation
Association: gene-small molecule associations by differential expression of gene following small molecule perturbation
Measurement: gene expression by L1000 assay

Increased expression (91):
CHAC1 UCHL1 MYB SCG5 FAS GCH1 BLVRB CLIC4 DUSP1 TRBC1 HTATIP2 CD163 MAOB DHRS2 ATF3 NQO1 TMEM176B S100A9 HP ACAA2 SOD2 PLOD2 NNMT NDRG1 CEBPB
PTPRE DDIT4 STEAP3 P3H2 SLC7A7 SFN SESN1 PROM1 TNFRSF10B CTSK HMOX1 FHL2 ISLR PDGFA DDB2 MAP1LC3B IGFBP6 DPYSL2 SMCO4 CTSL PMAIP1 CD55 C14orf132 SLC7A11 FTH1
ASS1 HSPA1A TXNRD1 ASNS PTER CDKN1A ZMAT3 PCK2 STAB1 SLC2A3 PERP LTF RABGAP1L HLA-DQA1 RPS6KA2 CTSB LGALS8 GLRX GADD45A RPS27L UGDH TXNL4B 1060P11.3 ACSL1 TP53
CD52 ATP9A IER5 DAB2 CHI3L1 NUPR1 SQSTM1 LY96 CHIC2 ME1 SERTAD2 MLLT11 MARCHF6 GDF15 GADD45B GCLM

Decreased expression (64):
FGF13, AREG, COL4A6, MMD, IFI44L, FOLR1, TNC, THBS1, IGFBP3, CCNA2, COL18A1, TOP2A, PLPP1, CD24, HEY1, HPGD, MYRF, GPRC5B, MECOM, ADCY9, COL15A1, GRB14, ATM, TKTL1, CENPF,
PRAME, CPS1, DKK3, CCNF, GPR37, SPARCL1, UBE2C, LAMC1, TPM1, PEG10, KIF20A, EPHA3, PLK1, NTS, MARCKSL1, PRSS23, DVL1, PDZRN3, AMIGO2, CCND1, MID1, SCGB1A1, FGFR3, TNFSF10, CENPA,
AGTR1, SOX9, LGALS3BP, ADH1B, RRS1, BPHL, WNT5A, FOSB, NEDD9, LAMB1, CDK1, EIF2S3, MCAM, RGS5
